# LJP005 HS578T 24H-geldanamycin-0.12

Organism: Homo sapiens
Source: Enrichr library LINCS L1000 Chem Pert
Set type: genes differentially expressed after treatment with a drug or compound
Resource: https://clue.io/

Up-regulated or higher (88):
- ACSL3 (acyl-CoA synthetase long chain family member 3)
- ADAM10 (ADAM metallopeptidase domain 10)
- ADGRG6 (adhesion G protein-coupled receptor G6)
- AFF1 (ALF transcription elongation factor 1)
- ARID4B (AT-rich interaction domain 4B)
- AURKA (aurora kinase A)
- BBX (BBX high mobility group box domain containing)
- BCL11A (BCL11 transcription factor A)
- BID (BH3 interacting domain death agonist)
- BRD8 (bromodomain containing 8)
- BUB1 (BUB1 mitotic checkpoint serine/threonine kinase)
- CCL20 (C-C motif chemokine ligand 20)
- CCNB2 (cyclin B2)
- CCNG1 (cyclin G1)
- CCNI (cyclin I)
- CCT2 (chaperonin containing TCP1 subunit 2)
- CD24 (CD24 molecule)
- CEBPD (CCAAT enhancer binding protein delta)
- CHN1 (chimerin 1)
- CKS2 (CDC28 protein kinase regulatory subunit 2)
- COL4A5 (collagen type IV alpha 5 chain)
- CRYZ (crystallin zeta)
- CXCL1 (C-X-C motif chemokine ligand 1)
- CXCL13 (C-X-C motif chemokine ligand 13)
- CXCL5 (C-X-C motif chemokine ligand 5)
- CYP4B1 (cytochrome P450 family 4 subfamily B member 1)
- DCP2 (decapping mRNA 2)
- DEFB1 (defensin beta 1)
- DNAJA1 (DnaJ heat shock protein family (Hsp40) member A1)
- DNAJB1 (DnaJ heat shock protein family (Hsp40) member B1)
- EFNA1 (ephrin A1)
- FAM13A (family with sequence similarity 13 member A)
- FOXJ3 (forkhead box J3)
- FRS2 (fibroblast growth factor receptor substrate 2)
- FXR1 (FMR1 autosomal homolog 1)
- GOLM1 (golgi membrane protein 1)
- HACD3 (3-hydroxyacyl-CoA dehydratase 3)
- HNRNPA3 (heterogeneous nuclear ribonucleoprotein A3)
- HSP90AB1 (heat shock protein 90 alpha family class B member 1)
- HSP90B1 (heat shock protein 90 beta family member 1)
- HSPA1A (heat shock protein family A (Hsp70) member 1A)
- HSPA8 (heat shock protein family A (Hsp70) member 8)
- HSPB8 (heat shock protein family B (small) member 8)
- HSPD1 (heat shock protein family D (Hsp60) member 1)
- HSPH1 (heat shock protein family H (Hsp110) member 1)
- IGL (immunoglobulin lambda locus)
- IRX5 (iroquois homeobox 5)
- JMJD6 (jumonji domain containing 6, arginine demethylase and lysine hydroxylase)
- KDM5B (lysine demethylase 5B)
- KIF20A (kinesin family member 20A)
- KIF23 (kinesin family member 23)
- LITAF (lipopolysaccharide induced TNF factor)
- LOC100272216
- MAGED1 (MAGE family member D1)
- MBP (myelin basic protein)
- NDRG1 (N-myc downstream regulated 1)
- NEDD4L (NEDD4 like E3 ubiquitin protein ligase)
- NME4 (NME/NM23 nucleoside diphosphate kinase 4)
- OBSL1 (obscurin like cytoskeletal adaptor 1)
- OXTR (oxytocin receptor)
- P4HA1 (prolyl 4-hydroxylase subunit alpha 1)
- P4HA2 (prolyl 4-hydroxylase subunit alpha 2)
- PAK4 (p21 (RAC1) activated kinase 4)
- PCBD1 (pterin-4 alpha-carbinolamine dehydratase 1)
- PGK1 (phosphoglycerate kinase 1)
- PIK3R3 (phosphoinositide-3-kinase regulatory subunit 3)
- PLK1 (polo like kinase 1)
- POLG2 (DNA polymerase gamma 2, accessory subunit)
- QPRT (quinolinate phosphoribosyltransferase)
- RAD21 (RAD21 cohesin complex component)
- RNF44 (ring finger protein 44)
- RPL31 (ribosomal protein L31)
- SELENOP (selenoprotein P)
- SLC12A7 (solute carrier family 12 member 7)
- SLC5A3 (solute carrier family 5 member 3)
- SMAD3 (SMAD family member 3)
- SMS (spermine synthase)
- SPP1 (secreted phosphoprotein 1)
- SPR (sepiapterin reductase)
- STC1 (stanniocalcin 1)
- STK26 (serine/threonine kinase 26)
- TOP2A (DNA topoisomerase II alpha)
- TOX3 (TOX high mobility group box family member 3)
- UBE2C (ubiquitin conjugating enzyme E2 C)
- YKT6 (YKT6 vesicular SNARE protein)
- YPEL5 (yippee like 5)
- ZNF292 (zinc finger protein 292)
- ZNF91 (zinc finger protein 91)

Down-regulated or lower (89):
ACADM ADAM12 ALDH1A1 ALDH1A3 AMDHD2 ARL4C ARPP19 ATP1B1 BHLHE41 CALML5 CCN3 CD36 CD59 CDC45 COMP CYP1B1 CYTH1 DACT1 DDB2 DEPTOR DLC1 DLD DLX2 DTL DUT
EGR3 EIF5A ELOVL1 EMP1 EREG ETNK1 ETV1 F3 FABP5 FBN1 FGFR3 FHL1 FOSL1 GREM1 GULP1 GUSB H1-0 HLA-DQA1 IFRD2 INHBA ITGBL1 KLF4 KRT6B LIG1 LMCD1
LRRN3 MAN1A1 MCL1 MCM5 MCM6 MTHFD1 NEAT1 NIBAN1 NT5DC2 NTRK2 PCK2 PDLIM3 PHLDA1 PHYH PLN PNP POLE2 PPFIBP1 PRIM1 PYROXD1 RAD51C RECQL S100P SCG5 SERPINB5
SERPINE1 SERPINE2 SLC16A6 SLC20A1 STK38L STX1A SULF1 THBD THBS1 TIPARP TPSAB1 TPSB2 UNG ZWINT
